Gene list: BRD-K45735142_-666_MCF7_6.0_h_10.0_um
Species: Homo sapiens
Database: Harmonizome dataset LINCS L1000 CMAP Signatures of Differentially Expressed Genes for Small Molecules
Set type: small molecule perturbation
Association: gene-small molecule associations by differential expression of gene following small molecule perturbation
Measurement: gene expression by L1000 assay

Increased expression (47):
H2BC8, QPCT, NOTCH2, BID, CCL5, CLIC5, RTN2, PPBP, PLA2G2A, DLK1, TBX3, SPON1, DNAJB1, NR2F2, TARP, CLC, LXN, CFD, RPS4Y1, NRGN, FCER1A, MSLN, PDE2A, HBD, CD40,
UCP2, BASP1, ATP6V0B, TGFBI, HSPH1, PRKACB, PRKAR2B, CCND2, CYLD, HSPA1A, HSPA8, ARNT2, HBB, SUPV3L1, PRG2, MSMB, GREB1, PCP4, MAOA, 1060P11.3, NCAM1, NELL2

Decreased expression (44):
ADAMTS5 AKR1C3 ALDOA BCAT1 CA12 CAV1 CYB5A ENO1 ENPP2 EZR FAM30A GATM GPRC5B GSTP1 HPGD IFI44L IFITM1 IFITM2 IGKC IL13RA2 IMPA2 KRT14 NUP88 PDLIM1 PFKP
PFN2 POSTN PRDX4 PTN S100A2 SATB1 SERPINB1 SLC1A3 SNX7 SPINK1 SRC TENT5A TP53 TPM4 TSPAN3 VPS72 YWHAE ZIC1 ZNF395
